ethisterone-3864
Homo sapiens, Harmonizome dataset CMAP Signatures of Differentially Expressed Genes for Small Molecules

Set type: small molecule perturbation
Association: gene-small molecule associations by differential expression of gene following small molecule perturbation
Measurement: gene expression by microarray

Increased expression (100):
- ACRV1 (acrosomal vesicle protein 1)
- AHSP (alpha hemoglobin stabilizing protein)
- AKAP5 (A-kinase anchoring protein 5)
- ALDOB (aldolase, fructose-bisphosphate B)
- ALOX5 (arachidonate 5-lipoxygenase)
- ARC (activity regulated cytoskeleton associated protein)
- ARHGAP26 (Rho GTPase activating protein 26)
- ARVCF (ARVCF delta catenin family member)
- ATAT1 (alpha tubulin acetyltransferase 1)
- BDKRB2 (bradykinin receptor B2)
- BHMT (betaine--homocysteine S-methyltransferase)
- BMP1 (bone morphogenetic protein 1)
- CASP4 (caspase 4)
- CEACAM5 (CEA cell adhesion molecule 5)
- COL1A1 (collagen type I alpha 1 chain)
- COL8A2 (collagen type VIII alpha 2 chain)
- CRY2 (cryptochrome circadian regulator 2)
- CSDC2 (cold shock domain containing C2)
- CSH1 (chorionic somatomammotropin hormone 1)
- CYRIB (CYFIP related Rac1 interactor B)
- DLC1 (DLC1 Rho GTPase activating protein)
- DUX1 (double homeobox 1)
- EGR1 (early growth response 1)
- EN2 (engrailed homeobox 2)
- EPHB2 (EPH receptor B2)
- ETV1 (ETS variant transcription factor 1)
- FAM106A (family with sequence similarity 106 member A)
- FEZ1 (fasciculation and elongation protein zeta 1)
- FLJ11292
- FN1 (fibronectin 1)
- FXYD7 (FXYD domain containing ion transport regulator 7)
- GAST (gastrin)
- GFOD3P (Gfo/Idh/MocA-like oxidoreductase domain containing 3, pseudogene)
- GPER1 (G protein-coupled estrogen receptor 1)
- GPR15 (G protein-coupled receptor 15)
- GPR31 (G protein-coupled receptor 31)
- HCG4 (HLA complex group 4)
- HIVEP3 (HIVEP zinc finger 3)
- HOXD1 (homeobox D1)
- HPX (hemopexin)
- HROB (homologous recombination factor with OB-fold)
- HTR1D (5-hydroxytryptamine receptor 1D)
- IBTK (inhibitor of Bruton tyrosine kinase)
- IFT27 (intraflagellar transport 27)
- IL13 (interleukin 13)
- IL2RB (interleukin 2 receptor subunit beta)
- KCNJ5 (potassium inwardly rectifying channel subfamily J member 5)
- KCNK5 (potassium two pore domain channel subfamily K member 5)
- KLK13 (kallikrein related peptidase 13)
- LINC00216 (long independently transcribed non-coding RNA 216)
- LLGL1 (LLGL scribble cell polarity complex component 1)
- MAFF (MAF bZIP transcription factor F)
- MCAM (melanoma cell adhesion molecule)
- MTHFR (methylenetetrahydrofolate reductase)
- MXD1 (MAX dimerization protein 1)
- NAA80 (N-alpha-acetyltransferase 80, NatH catalytic subunit)
- NECTIN1 (nectin cell adhesion molecule 1)
- NPFFR1 (neuropeptide FF receptor 1)
- NR4A1 (nuclear receptor subfamily 4 group A member 1)
- NYNRIN (NYN domain and retroviral integrase containing)
- OXCT2 (3-oxoacid CoA-transferase 2)
- PAIP2B (poly(A) binding protein interacting protein 2B)
- PARP11 (poly(ADP-ribose) polymerase family member 11)
- PDE1C (phosphodiesterase 1C)
- PGLYRP1 (peptidoglycan recognition protein 1)
- PICK1 (protein interacting with PRKCA 1)
- PLA2G2A (phospholipase A2 group IIA)
- PLD1 (phospholipase D1)
- PLXNB3 (plexin B3)
- PRAMEF12 (PRAME family member 12)
- PTCH2 (patched 2)
- RAP1GAP (RAP1 GTPase activating protein)
- RPL35A (ribosomal protein L35a)
- RRBP1 (ribosome binding protein 1)
- RUNX1 (RUNX family transcription factor 1)
- SAG (S-antigen visual arrestin)
- SEC14L2 (SEC14 like lipid binding 2)
- SEMA6B (semaphorin 6B)
- SERPINF1 (serpin family F member 1)
- SIGLEC8 (sialic acid binding Ig like lectin 8)
- SLC16A5 (solute carrier family 16 member 5)
- SLC22A14 (solute carrier family 22 member 14)
- SLC22A17 (solute carrier family 22 member 17)
- SNAP25 (synaptosome associated protein 25)
- SNCG (synuclein gamma)
- SPTB (spectrin beta, erythrocytic)
- SRCAP (Snf2 related CREBBP activator protein)
- ST3GAL4 (ST3 beta-galactoside alpha-2,3-sialyltransferase 4)
- SULT4A1 (sulfotransferase family 4A member 1)
- SWAP70 (switching B cell complex subunit SWAP70)
- TAPT1 (transmembrane anterior posterior transformation 1)
- TBXA2R (thromboxane A2 receptor)
- TICAM1 (TIR domain containing adaptor molecule 1)
- TMCC2 (transmembrane and coiled-coil domain family 2)
- TMOD2 (tropomodulin 2)
- TNFRSF17 (TNF receptor superfamily member 17)
- TNFRSF25 (TNF receptor superfamily member 25)
- TRAPPC9 (trafficking protein particle complex subunit 9)
- WNT16 (Wnt family member 16)
- ZBTB7A (zinc finger and BTB domain containing 7A)

Decreased expression (99):
ACTG2 ADPRM AFAP1 AHNAK2 ALOX12P2 ANKFY1 AP1AR ARHGDIG ARMCX2 ARRB1 BAG4 BMAL2 CCDC85C CHRM3 CNNM4 CSAD CUEDC1 CXADR CYB5R1 CYP26A1 DBR1 DEPDC1 DNAJC24 DNAL4 DVL1
ENTPD6 EPHA4 EPN3 ERCC4 ERN2 FAM193A FBXL6 FCHSD2 FRS2 GASK1B GLMN GNA13 GPATCH3 GPR27 GPRASP1 GSTCD GTF2H4 GTF2I H4C3 IDH1 KLHL21 LAMA3 LRIG1 LZTS3 MAP3K2
MBOAT2 MTNAP1 MYL12A MYO1D NAV2 NDE1 NPIPB3 NPM3 NUDT13 NXPH4 PIM2 PLCXD1 PLEKHA2 PLEKHM2 PLOD3 PPP6R3 RAB30 RIPPLY3 RNASEL RNF113A RNF25 RP2 RRN3 RUFY1 SCRN3
SCYL2 SHROOM2 SND1 SNX27 SOAT1 STON1 TAOK1 TCTA TIMM10B TMEM184C TNKS2 TRIM25 UNC119 URB2 USP32 VASP YARS2 ZBTB38 ZBTB6 ZCCHC2 ZNF282 ZNF329 ZNF480 ZW10
